# GENES_CORRELATED_WITH_KRAS_DEPENDENCY

Organism: Homo sapiens
Source: MSigDB 2026.2.Hs, computational perturbation signatures

Genes correlated with the sensitivity to CRISPR knockdown of gene KRAS. The procedure to generate this gene set is as follows: we began by generating a CRISPR sensitivity vector using the negative relative cell viability readouts from the DepMap CRISPR screen (release 25Q3, Broad Institute) for gene KRAS. We aligned this dependency data with DepMap global mRNA expression data (CCLE mRNA, release 25Q3), retaining only the 1,106 cell lines present in both datasets. The overlapping samples were randomly partitioned into a Training Set (66%) and a Test Set (34%). Using an information-theoretic association metric, we quantified the association between the CRISPR dependency target and the mRNA expression of every gene in the training set. This process ranked genes based on how closely their expression aligned with the specific gene KRAS CRISPR dependency. Subsequently, we performed a gene set optimization procedure. Using varying numbers of the top-ranked genes we constructed candidate gene signatures. We then computed the association of their ssGSEA-derived enrichment scores against the CRISPR target, and identified the gene set size that maximized the association score in the training data. This procedure defined the final genetic perturbation-based gene set for gene KRAS. Finally, we validated the gene set against the target in the test set to ensure it exceeded a minimum association threshold (0.20).

Members (65):
AGR2, AKR7A3, ANO1, ARHGEF16, B3GNT3, BMP4, C19orf33, CAPN8, CEACAM5, CEACAM6, CRACR2B, DOCK6, EPB41L4B, EPCAM, EPS8L3, EVPL, FA2H, FBP1, FFAR4, FLNB, GLB1L2, GPR35, HCAR1, HNF4A, HOXB5,
INF2, KCNK5, KRAS, KRT18, KRT19, KRT8, LIPH, LLGL2, LRP5, MAGI1, MANSC1, MISP, MRPS35, MST1R, MYO15B, MYO5C, MYZAP, NHERF2, NOSTRIN, OCLN, PDX1, PHACTR3, PKP2, PLEK2, PLEKHA6,
PPARG, PRR15, PRSS3, RHOF, RPH3AL, SCNN1A, SDR16C5, SLC16A5, SOX9, SRMS, TCF7L2, TMEM139, TMEM45B, TSPAN8, ZG16B
